Organism: Mus musculus (genes given as human orthologs)
Source: ChEA3 benchmark signatures
Content: genes that go up after a single transcription factor is knocked out, knocked down or overexpressed (GEO study)

Genes (234):
CDHR1, NECTIN3, RBM20, MYH1, LDB3, ME3, HAMP, TGM3, MYH6, SYBU, CKM, TMEM132D, MRAP2, KRTDAP, TCAP, PER2, KRT4, ANXA9, DBP, CFD, DHCR24, ST6GALNAC4, FABP3, KNTC1, MT4,
GUCY1A1, TFF2, PTGS1, SCGB3A1, TAFA1, CENPI, CYP2E1, TNFRSF12A, CDKN1A, COX7A1, LUM, NEGR1, LGALS7, MYL3, PDK4, BPIFB1, GLYCAM1, LMOD2, ADI1, SPIN4, TNNT3, LCE1B, REG3G, COX6A2, KLHL41,
LBP, CALML3, TXLNB, ATP2A1, GDNF, SLC37A2, LORICRIN, SERPINA10, CKMT2, MYBPC2, CKAP2, TNNC1, IL6, TGM1, HEPACAM, SPDL1, MYL11, HSPB6, CTHRC1, TRIM63, GOLM2, MYBPC3, PTPRG, VARS1, CCL2,
POPDC2, CNFN, ALKBH2, VGLL4, GFPT2, FGF18, TRIM54, PRG4, CD99, DCTN4, SLC27A3, SPINK5, KPRP, DMBT1, CDH2, SCARA3, TIMELESS, HSPA1A, PGF, MYOM2, CCL7, CCN3, ARSK, MYL1, RAD51,
TMEM182, OBSCN, AMHR2, CCL19, COX8BP, DCSTAMP, SCN3B, PSAPL1, SLC47A1, TTN, DGAT2, CSRP3, PRG2, FAM167B, THRSP, NDRG4, MB, CMYA5, ENO3, KRTAP17-1, MYLK3, TMEM45B, PLIN4, GLO1, NCMAP,
ALPK2, NEB, SERPINB2, SP5, TEX15, MYL7, ILDR2, MYBPHL, CD109, TMEM71, MYOM1, TNNT2, SPRR3, DECR2, RFLNA, LCE1D, PGAM2, MYL4, ACTN2, AURKB, KRT78, B3GNT3, TNNI3, NUDT17, ASPA,
MYOT, MYH8, MELK, LCE3C, ELOVL7, SERPINB12, TNNC2, DCAF17, PER3, NCR1, TK1, MRS2, TIMP1, LCE3A, LTF, NPPA, RETN, MESP2, SPC24, PYGM, CCNB1IP1, ALAS2, TNFSF9, ASB5, KRT5,
APOBEC2, PRDM8, HPGDS, FAM25C, FOLR2, ITIH5, UNC5B, NRN1, RGS16, ACTA1, MYOZ2, ANKRD1, CERS3, LCE1C, KRT13, TEX11, KRT15, CTSE, PKP1, RYR2, PAQR3, KLK8, SMPX, CYSRT1, PSRC1,
SPRR1A, PLA2G4F, CX3CR1, SLN, BPIFA1, PREP, PLN, KAZALD1, DHRS7C, SERPINB11, DAPL1, CIART, ELOVL6, RGS5, CRCT1, RBM45, ADIPOQ, PLK1, CAP2, H19, CDH16, FHOD3, BAIAP2L1, UCHL1, TM4SF5,
ASPRV1, DEFB104A, A4GALT, LEFTY1, SRL, LAMC3, HSPB7, HASPIN, RPL7L1

Experiment: NFE2L2 KO MOUSE GSE18344 CREEDSID GENE 1263 UP
